Gene set: GSE131887 5 V 2 DOXYCYCLINE MOUSE
Species: Mus musculus
Database: Enrichr library RummaGEO DrugPerturbations 2025
Study: GSE131887
Set type: genes differentially expressed after treatment with a drug or compound
Resource: https://rummageo.com/

Up-regulated or higher (995):
Tsku, Blmh, Arhgef9, Msh3, Exoc6b, Eif2b4, Mettl4, Cldn11, Prdm15, B3galnt2, Setdb1, Nid1, Ppfia2, Emc1, Creb3l2, Cstpp1, Cyp4b1, Glrx2, Lrrn2, Cdh23, Usp34, Smu1, Jakmip2, Hnrnpr, Chst11,
Rasgef1c, Ammecr1, Chd9, Ppat, Nrdc, Atcay, Dnajc12, Lsm7, Flrt1, Taok2, Far1, Hspa5, Tubb4a, Tbc1d13, Enc1, Fgfr2, Rpn2, Ppid, Pbk, Herc3, H13, Pum3, Gpr158, Slc39a14, Plxnb1,
Zfp326, Tbc1d14, Cadps2, Mcm3ap, Kctd5, Dnd1, Chrm3, Pqbp1, Dennd6a, Rem1, Pmepa1, Ggct, Ybey, Prdm10, Gpr153, Grik2, Ssh2, Tsr2, Sstr1, Hnrnpa3, Utp25, Rsrc1, Pcsk2, Ptprd, Map3k13,
Kcnma1, Gclm, Kctd3, Kcnh5, AW554918, Taf11, Arhgef18, Ak5, Epc2, Cdk5rap2, Nop16, Col16a1, Sox8, Asrgl1, Zcchc7, Saal1, Amph, Tmem253, Cflar, C1qtnf1, Efcab7, Sulf2, Ank3, Hspa2, Smc2,
Cntln, Nup155, Bicd1, Nvl, Angptl8, Rock2, Riox2, Luc7l3, Gng12, Ints14, Pcyox1l, Chst8, Ttll7, Prdx2, Taf9b, Abcc5, Ddost, Bdp1, Pln, Slc41a2, St7l, Clxn, Lmo7, Slc4a7, Ccnb3,
XNDC1N, Nedd4, Rngtt, Kpna7, Lrch3, Cpa2, Commd7, Pigk, Fblim1, Pard3, Gpd1l, Cntn3, Zkscan1, Scaper, Ttc27, ZNF623, Hspa13, Zfp281, Otop3, Kif1b, Rab5b, Fat4, Anapc4, Negr1, Rnf5,
Cd2bp2, Spryd3, Ints10, Gng10, Stmn4, Dok6, Taf12, Nuf2, Usp12, Socs2, Srprb, Elapor1, Pclaf, Apip, Prg4, Tyw5, Fam135a, Ilf3, Ngly1, Slc35f3, Cux2, Dnajc1, Creb3l3, Atf6b, Uchl1,
Sh3bp5l, Tax1bp1, Prokr1, Hint1, Mthfd2, Ptk2, Scfd2, Drc8, Homer2, Hspbp1, Nsg2, Cntn2, Sec62, Gpr180, Senp7, Tgm5, Ago3, Aida, Selenom, Cpsf6, Hnrnph1, Pmf1, Dbn1, Mycbp, Syt11,
Rbfox1, Spock3, Cdo1, D5Ertd579e, Lman1, Dctn1, Cpe, Umps, Tgs1, Morf4l1, Chd6, Spc24, Atp9a, Sh3kbp1, Scyl2, Wdr5, Alkbh1, Ttr, Pcnp, Zmym1, Tvp23b, Plat, Kansl1, Ogt, Erbin,
Prkci, S1pr5, Pde7b, Cttn, Disp3, Tuba1b, Tet1, Nr3c1, Neo1, Ccdc184, Snapc3, Spout1, Idh3g, Ufd1, Srr, Nkiras1, Ndst4, Ap2m1, Btbd1, Rtf1, Rwdd4a, Fkbp5, Cask, Pgrmc1, Agtpbp1,
Dgcr8, Smarca1, Sct, Smim41, Golga4, Pdyn, Eid1, Epc1, Hdgfl3, Lrrc49, Klhl23, Hdac1, Ssr1, Capn9, Pgap1, Fam120c, Acrbp, Pcdh1, Ccdc134, Tut7, Ngb, Slc9a9, Tm9sf4, Adam23, Myo15b,
Ttc28, Jarid2, Scoc, Tars1, Dop1b, Apc, Fmo4, Arrdc3, Mmd2, Traip, Thoc2, Snrpd3, D2hgdh, Stk25, Myl3, Cacna2d1, Trh, Unc79, Olfm1, Naa10, Brinp3, Selenow, Bbs4, Cbx1, Ece1,
Ppp2r2c, Tfcp2, Maged2, Cdc26, Utp11, Cmpk1, Selenoi, Slc33a1, Zfp638, Dennd2a, Scml2, Tnik, Nxf1, Tmtc2, Izumo4, Ppa1, Sez6, Psmb7, Fibcd1, Pkd1l1, Wdr6, Unkl, Slc16a12, Tardbp, Derl3,
Rasgrf2, Exog, Nim1k, Rsrc2, Ryr3, Thoc5, Ccm2l, Fubp1, Ptbp3, Pdcl, Prepl, Peg10, Dis3l2, Vti1a, Barhl1, Mb21d2, Pcnx2, Hip1, Slc39a10, Sugt1, Atp2b2, Rabl3, Tmem86b, Zmynd11, Os9,
Pgd, Sorcs2, Ppp2r2b, Emsy, Pde9a, Usp14, Tub, Alg8, Med12, Klhl7, Smim45, Ktn1, Glo1, Madcam1, Gtpbp1, Pinx1, Gpx3, Wsb1, Gpx7, Hgf, Larp7, Ikzf2, Mapk10, Scrn3, Cmbl,
Ska1, Tceal3, Myef2, Map2k6, Vat1l, Pnlip, Rtl5, Abat, Gne, Fkbp2, Il18bp, Stx1a, Pak5, Cdk5, Dctn6, KIAA1755, Aatk, Brd9, Gbx1, Sema6d, Ap1ar, Mettl9, Scp2, Cyb5a, Poglut1,
Tmem41a, Kirrel2, Six6, Clspn, Srp72, Trim9, Uba1, Sephs1, Skil, Dynlrb1, Selenoh, Tmem132b, Mical1, Ppp6r2, Ivd, Qtrt2, Dnajc17, Isy1, Grid2, Septin7, Slc27a3, ZNF324, Set, Ap4s1, Xpnpep2,
Rbfox3, Mmd, Cdc23, Tex2, Cfap77, Gopc, Pds5b, Nipsnap1, Ralgps2, Dcun1d3, Ywhag, Cish, Ctnna2, Spice1, Nav1, Smad2, Psmd1, Prmt2, Smarcal1, Azin1, Flvcr1, Dok4, Vkorc1, Rbbp5, Rbbp7,
Ppp2r5d, Galnt13, Ghrl, Slitrk6, Col27a1, Rab44, Nrg1, Ccdc148, Haus8, Usp10, Cr2, Senp8, Pgc, Dock4, Sec31a, Atad2b, Ros1, Dlg5, Stk39, Prmt7, Osbpl2, Gpr21, Tmem67, Exoc6, Krt8,
Sgms2, Rgsl1, Zc3h7a, Lsm6, Atad5, Grm2, Prr33, Dhdds, Rap1b, Kcnj3, Tpst1, Grik4, Gsap, Csad, Mamdc4, Igfbpl1, Gpr173, Cyfip1, Hsp90ab1, Htatsf1, Ttc3, Col11a2, Cpn1, Zfp146, Aff2,
Ccdc188, Pfdn4, Cep41, Pdia4, Tnfrsf21, Arl6, Bace1, Parp8, Dusp12, Cdc42ep2, Ecpas, Pja2, Cmas, Usp11, Dmpk, Ints4, Mpp1, Cnih2, Sec23a, Crem, Kmt5b, Zfp451, Sec61a1, Dync1i2, Copa,
Apmap, Spag1, Pop1, Heatr5b, Atp8b2, Fchsd2, Zfp260, Zfp365, Parl, Pdia3, Zfp329, Spred1, Aldh4a1, Pgm1, Slc15a2, Gnl3l, Fgfr3, Tnfaip8l1, Rspry1, Prrx2, Rfx3, Igfbp4, Castor2, Ahi1, Zmym4,
Tmed3, Mmp16, Myb, Sdf2l1, Zscan2, Alox5ap, Luc7l, Zdbf2, Prmt9, Krt5, Ccl27a, Atp2b1, Zfp277, Ttc13, Otud6b, Sms, Clk4, Stag2, Plxna2, N4bp2, Zcchc17, Glmn, Syt5, P4ha3, Skp2,
Nsd1, Lin7c, Anks1b, Zfp322a, Sumo2, Ccdc88a, Map7d2, Ralgapa1, Mtcp1, Nucb2, Sstr3, Saxo6, Cop1, Pgm3, Nsf, Ndufa13, Rabif, Cdc42ep4, Camk4, H3-3A, Hyou1, Rogdi, Eif2ak3, Chl1, Gfm2,
Aggf1, Taok1, Taf1a, Snrnp48, Gramd2a, Lgi4, Ppip5k2, Abcb7, Kif5b, Tmem161a, Yipf5, Six3, Akap9, Dpp6, Etv1, Slc2a9, Timeless, Mycbp2, Ivns1abp, Tbcb, Dido1, Eml1, Macroh2a2, Stxbp5l, Zfp706,
Suox, Dcx, D130043K22Rik, Gria3, B3galnt1, Prdm2, Ift20, Wnt4, Efnb1, Edn2, Spin4, Dnm1l, Amer2, Hectd1, Lrrc45, Tbc1d32, Poglut2, Edil3, Dpysl3, Mcu, Gpcpd1, Dennd5b, Ss18, Mettl17, Ddx6,
Atrx, Med14, Anln, Ufc1, Plek, Jam3, Calm2, Slc25a29, Slx4ip, Emd, Exoc3, Uggt2, Suv39h1, Slitrk1, Dync2h1, Mdn1, Dnajc6, Xab2, Pik3r5, Rars2, Pdcd4, Dpf2, Lfng, Ebna1bp2, Pacsin2,
Hibadh, Ttbk2, Trip11, Sik2, Cthrc1, Txndc11, Pde10a, Sgf29, Rgs9, Gcg, Alcam, Notch3, Pcyt1b, Zgrf1, Pus7, Fgf18, Mxra7, Fdxr, Nin, Nfyb, Gprin1, Prkaa1, Rwdd2b, Hnf4a, Recql5,
Tgm2, Ell2, Rnf121, Ttc9b, Acsl5, Dhx57, Flna, Gria4, Invs, Calm1, Igsf10, Plk4, Slc37a1, Rprd1b, Nrxn2, Mmgt1, Slc25a17, Samhd1, Ube2e3, Ctnnd1, Pipox, Map7, Grb14, Rras2, Clk1,
Dpagt1, Tsg101, Klhl9, Ina, Trip6, Prmt5, Las1l, Svop, Fam114a1, Socs3, Gpx1, Prpf4b, Clic5, Secisbp2l, Plxna3, Pitpnm1, Nsg1, Fam163a, Eml6, Nav3, Uap1, Npas2, Zfp12, Fgf14, Ddx31,
Daam1, Asb4, Nasp, Mef2b, Spns1, Acot7, Braf, Ddx11, Tmem178, Syne4, Rexo5, Ntrk1, Sumf2, Aplp1, Thyn1, Vcp, Lrtm3, Dkc1, Tmem25, Uso1, Plekhg1, Armh3, Med13, Cadm1, Btrc,
Trim46, Pcolce2, Dnajc8, Appl1, St3gal1, Morf4l2, Ola1, Tpm1, Banf1, S100g, Anp32b, Rubcn, Asb18, Sod2, Adarb2, Terf1, Stk16, Hmgb1, Psip1, Dnajc10, Gucy2c, Surf6, Vps4a, Zfp462, Mlec,
Dusp11, Eif4g2, Map6, Srsf10, Nkain1, Ywhaz, Ik, Smarce1, Stmn3, Fam53a, Tex14, Mex3a, Plcb1, Tmcc3, Tcp11l1, Uggt1, Ywhah, Gpatch4, Pappa2, Lonp2, Tfap2e, Mtfp1, Mns1, Hdac3, Itgb1,
Myo16, Atoh8, Scn9a, Ttf2, Dpy30, Fam199x, Eif3j1, Bop1, Ipo8, Wdr82, Pygb, Mapk1, Slit3, Mars2, Shisal1, Mtf2, Mob3a, Polr3g, Dach2, Noazfp, Creb1, Ubr1, Tle2, Ccdc167, Tmem80,
Ywhaq, Atrn, Gnai1, Itpr3, Aldh7a1, Klhl1, Inpp5f, Ajap1, Mbd4, Znhit6, Nol12, Smc1a, Tapt1, Fam174b, Tmem163, Selenos, Hmgxb4, Ydjc, Blzf1, Zfpm1, LOC728392, Endov, Sh3bgrl3, Grk2, Coro1a,
Dctn4, Drc4, Cdhr5, A1cf, Tvp23a, Polr3b, Ap3b2, Sdc3, Snph, Slc35b1, Myrf, Dgki, Map2, Atp6v0e2, Pbx1, Resp18, Pxdn, Farp2, Adam9, Krr1, Btbd8, Gfra3, Gemin5, Camsap2, Fam204a,
Ssb, Slc22a15, Shprh, Tmigd3, Nfasc, Hmg20a, Dapk1, Dscaml1, Gpc6, Knl1, Polr2d, Pabpc1l2b, Chid1, Apbb1, Lysmd3, Top2b, Mapre2, Hey1, Arf4, Plxdc2, Tmem260, Atg16l1, Cep350, Rasal2, Cby1,
Ush1c, Samd5, Slc9d1, Ptprn, Lancl2, Adam22, Hars1, Ank, Tut4, Mdp1, Trim33, Scn3b, Aspdh, Sec16a, Chfr, Usp4, Fbxw8, Pdcl3, Slc2a13, Rfwd3, Casd1, Fam133b, Ash1l, Rnpc3, Rxrg,
Ctps1, Eef1e1, Gle1, Inpp5j, Prkar2b, Plec, Dip2b, Tdp1, Tmtc3, Phax, Chn2, Dhx29, Ercc3, Ddx21, Abhd16a, Ift122, Cdipt, Selenon, Arl3, Cops7b, Tmem229b, Cacng5, Bend6, Maged1, Ccar1,
Smap2, Zfp148, Ccdc30, Hadhb, Lime1, Bmpr1a, Sptan1, Neto2, Apob, Prr5, Apba2, Ncald, Cyth1, Dmbx1, Dusp10, Itm2b, Klhl42, Exo5, Cndp2, Ccdc112

Down-regulated or lower (1427):
2510039O18Rik, Abca1, Abcb6, Abhd15, Abhd6, Acaa2, Acaca, Acadl, Acd, Acot13, Acox1, Acsf2, Acsl1, Acsl3, Acsl4, Acss2, Acta1, Actg1, Actn2, Ada, Adamtsl5, Adcy1, Adcy7, Add3, Adgrd1,
Adgre5, Adgrg1, Adi1, Adipoq, Adm, Adm2, Adnp2, Adprs, Adra2a, Aebp1, Aebp2, Afdn, Aff1, Aff4, Aga, Agap3, Agl, Agpat2, Agtrap, Ahcyl1, Ak7, Akap12, Akna, Akt1, Akt1s1,
Akt2, Aldh1l1, Aldh6a1, Aldoa, Aldoc, Alkbh3, Aloxe3, Alpl, Amdhd2, Ankrd31, Ankrd33b, Ankrd34c, Ankrd7, Ankrd9, Ano1, Ano9, Ap1g2, Ap2a1, Ap3d1, Ap5b1, Apba1, APOBEC3H, Apoe, Apoo, App,
Araf, Arap1, Arf6, Arfgef2, Arhgap11a, Arhgdia, Arhgef12, Arhgef37, Arhgef5, Arhgef6, Arih2, Arl2, Arl5c, Arl8a, Arl8b, Armcx5, Armh4, Arpc1b, Arrdc1, Arrdc2, Arsa, Arsb, Asap1, Asb13, Asxl2,
Ate1, Atf3, Atf4, Atf5, Atg9b, Atp11a, Atp2a2, Atp2a3, Atp5f1b, Atp5f1d, Atp5mc3, Atp6ap2, Atp6v0b, Atp6v0c, Atp6v0d1, Atp6v0e, Atp6v1a, Atp6v1c2, Atp6v1d, Atp6v1e1, Atp6v1f, Atp6v1g1, Atp7b, Atraid, Atrnl1,
Atxn1, Atxn10, Atxn2, Atxn2l, Aup1, Auts2, Axin2, B2m, B3galt5, Baiap2l1, Barx2, Bbof1, Bbs7, Bche, Bcr, Bex4, Bicc1, Blnk, Bloc1s1, Bloc1s3, Bltp3a, Bmp1, Bmp2k, Bmx, Bnip1,
Bnip3, Borcs6, Bpnt1, Brca2, Brd4, Bri3bp, Brip1, Bsg, Bst2, Btg1, Btg2, C1ql3, Ca10, Ca13, Ca5b, Cabcoco1, Cabin1, Cables1, Cacna1c, Cacna1e, Cacna1h, Cacul1, Camk1d, Capsl, Card19,
Cars1, Casp9, Catsperd, Cbr1, Cc2d1b, Ccdc136, Ccdc142, Ccdc22, Ccdc91, Cchcr1, Ccne1, Ccng2, Cd164, Cd164l2, Cd24a, Cd2ap, Cd37, Cd63, Cd82, Cdc20, Cdc42ep1, Cdcp1, Cdh22, Cdk16, Cdk2,
Cdk5r1, Cdkl1, Cdon, Cds1, Cds2, Cdt1, Cebpa, Cebpb, Cebpg, Cemip2, Cenpb, Cep164, Cep43, Cers1, Cfap20, Cfap20dc, Cfap410, Cfap45, Cfap97, Chac1, Chaf1b, Chchd10, Chd3, Chd7, Chek2,
Chic1, Chkb, Chmp1a, Chmp4c, Chrna2, Chrna4, Chuk, Ciao3, Cib1, Cic, Cited2, Cited4, Clcn6, Clcn7, Cldn1, Cldnd1, Clip2, Cln3, Cln6, Clybl, Cmtm3, Cngb3, Cnn3, Cnnm2, Cnot12,
Cnot6l, Cntrob, Coasy, Cobll1, Cog7, Cog8, Col4a1, Col6a5, Colgalt2, Commd3, Comtd1, Coprs, Cops3, Coq9, Coro1b, Coro2b, Coro7, Cox4i1, Cox5a, Cox6a1, Cox7a1, Cox7a2l, Cox8a, Cpeb1, Cped1,
Cpne1, Cpt1a, Crat, Creb3, Crebrf, Creg1, Cryl1, Cryz, Csmd2, Csrnp1, Cstf1, Ctbs, Ctdnep1, Ctdp1, Gip, Ctdsp2, Ctns, Ctsa, Ctsb, Ctsd, Ctsl, Ctsz, Cuedc2, Cuta, Cxcl16,
Cxxc4, Cyb5r1, Cyb5r2, Cyc1, Cyfip2, Cyp27a1, Cyp2s1, Cystm1, Dab1, Dab2ip, Dazap2, Dbi, Dbr1, Dclk3, Dcp1a, Dctn2, Ddah2, Ddit3, Ddit4, Ddt, Ddx3x, Dennd2b, Dennd3, Derl1, Dffb,
Dgcr2, Dgkg, Dhcr7, Cit, Dhrs7, Dhtkd1, Dhx16, Dhx32, Dhx58, Dio1, Dmbt1, Dnaaf9, Dnai2, Dnajb12, Dnajb14, Dnajc16, Dnase1l1, Dnase2a, Dnm2, Dnm3, Dnttip1, Doc2b, Dock10, Dock2, Dock5,
Dpep1, Dpp7, Dpp9, Drd1, Dse, Dsg2, Dtna, Dtnbp1, Dtx3, Dusp1, Dusp15, Dusp18, Dusp28, Dusp5, Dvl1, Dvl2, Dym, Dynlrb2, Dyrk1a, Dyrk2, E2f1, Ebf1, Ebf4, Edaradd, Efemp2,
Egfr, Egln1, Egln3, Egr2, Egr3, Ehhadh, Ehmt2, Eif2ak2, Eif3f, Eif4ebp1, Eif4ebp2, Elf1, Elmo1, Elovl1, Elovl5, Elovl6, Emid1, Eml5, Emp2, Eno2, Enpp1, Enpp3, Enpp5, Entpd5, Entrep1,
Hlf, Epb41l4b, Epb41l5, Epha4, Epm2a, Erc2, Erich6, Ero1b, Esrrb, Esyt1, Etv3, Exph5, Fabp3, Fads1, Fads2, Fam162a, Fam171b, Fam43a, Fam50a, Fam76b, Far2, Farp1, Fasn, Fastk, Fbrs,
Fbxl12, Fbxl14, Fbxl4, Fbxo27, Fbxo44, Fbxo7, Fbxw5, Fcgbp, Fdps, Fer1l6, Fez2, Fhad1, Fhip1a, Fibin, Filip1, Fkbp1b, Flii, Flot1, Flt4, Fn3k, Fndc10, Fnip2, Fos, Fosb, Foxa2,
Foxc1, Foxo1, Foxp1, Frrs1, Fth1, Fuca2, Fuom, Fut4, Fxyd1, Fzd4, Fzd5, Fzd8, G6pc2, Gaa, Gabarap, Gabarapl1, Gabra4, Gak, Galc, Gale, Galm, Galnt14, Galnt18, Galnt4, Galr1,
Gapdh, Garem2, Gas6, Gc, Gbe1, Gca, Gchfr, Gcnt1, Gcnt4, Gdap1l1, Gdf11, Ghdc, Gipc1, Git1, Gk5, Glb1, Glipr2, Glmp, Gls2, Gmnn, Gng5, Gnptg, Gns, Got1, Got2,
Gpam, Gpr137b, Gpr155, Gpr19, Gprc5c, Gpt2, Gramd1c, Grhpr, Grid2ip, Grin1, Grina, Grk3, Grk5, Grn, Gstk1, Gstt1, Gtpbp2, Gys1, H1f0, H1f2, H1f5, H6pd, Hacl1, Hbs1l, Hcn2,
Hdac6, Hddc2, Hebp1, Hectd3, Helq, Helz2, Herpud2, Hes6, Hexa, Hexb, Hgs, Hhip, Higd1a, Hipk2, Hipk3, Hk1, Hmg20b, Hmgcr, Hoga1, Homer3, Hook2, Hps1, Hps4, Hpse, Hs1bp3,
Hs6st1, Hsd17b14, Hsdl1, Hsf4, Hspa12b, Hspa9, Iah1, Iapp, Iars2, Idua, Ier2, IFI27L2, Ifi30, Ifngr2, Ift46, Igfbp2, Igfbp5, Igfbp7, Igsf11, Igsf8, Ikzf5, Il18rap, Il1b, Il1r1, Il1r2,
Il6ra, Ildr2, Impact, Inpp4a, Inpp5a, Inpp5e, Insig1, Insl3, Insl6, Insm1, Ints15, Irak2, Irak3, Irak4, Irf2bp2, Irf7, Irf9, Irs2, Itga2, Itga7, Itgav, Itgb1bp1, Itgb5, Itm2a, Bri3,
Itpkb, Itpr2, Itprid2, Jade2, Jcad, Jph1, Jph3, Jun, Jund, Jup, Kcnab2, Kcnab3, Kcnb1, Kcnc1, Kcnf1, Kcnh2, Kcnip1, Kcnip3, Kcnip4, Kcnk2, Kcnn1, Kcp, Kctd19, Kdm2b, Kdm6b,
Khdrbs3, Khk, Khnyn, KIAA0930, KIAA1217, Kif19a, Kif1a, Kif1c, Klf15, Klf3, Klf6, Klhl32, Klhl5, Kmt5a, Kremen1, Ksr1, Ky, Lacc1, Lactb2, Lama1, Lamp1, Lamp2, Lamtor1, Lamtor3, Lars2,
Lcmt2, Ldha, Ldhb, Ldlr, Ldlrad3, Lemd2, Lgi1, Lgi2, Lhx1, Lhx2, Liat1, Lifr, Litaf, Llgl1, Lmbrd1, Lmo2, Lnp1, Lonp1, Lonrf1, Lonrf3, Lpar2, Lpcat3, Lpin1, Lpin3, Lpl,
Lrch1, Lrfn4, Lrg1, Lrmda, Lrp10, Lrp2bp, Lrp3, Lrp5, Lrpprc, Lrrc14, Lrrc18, Lrrc24, Lrrc7, Lrrc8e, Lsm10, Lsr, Lss, Ltbr, Ly6e, Ly75, Ly96, Lyve1, Lzts2, Maf1, Mafb,
Mafk, Magi2, Mamld1, Man1a, Man1c1, Man2a1, Man2b1, Maneal, Map1lc3b, Map2k1, Map3k10, Map3k15, Map3k9, Map4k2, Map7d3, Mapk12, Mapk8ip2, Mapt, Marchf5, Marchf9, Mat1a, Matn3, Mbd3, Mbip, Mcoln1,
Mcub, Med12l, Med26, Mepce, Mettl27, Mfhas1, Mfn2, Mfsd1, Mfsd11, Mfsd12, Mfsd2a, Mgarp, Mgst1, Mib2, Micos13, Mif, Mif4gd, Miip, Mims2, Mindy2, Minpp1, Misp3, Mknk2, Mmab, Mnx1,
Mob1b, Mpv17l2, Mroh1, Mrpl10, Mrpl23, Mrpl43, Msmo1, Mta3, Psap, Mtch2, Mthfr, Mtnr1b, Muc2, Muc20, Muc4, Mus81, Mvd, Mx1, Mycbpap, Myo18a, Myo1e, Myom2, Myrip, N4bp2l1, Naa20,
Nacc1, Nacc2, Naf1, Naga, Naglu, Napa, Ncam2, Ncbp2as2, Ncoa1, Ndn, Ndst1, Ndufa6, Ndufv3, Necap2, Nefm, Neil2, Nemp1, Neurl1a, Neurl4, Nfat5, Nfatc1, Nfatc2, Nfatc2ip, Nfkb2, Nhlrc3,
Nhp2, Ninj1, Nisch, Nit2, Nkiras2, Nkx6-1, Nlrc5, Nmnat2, Nol3, Arc, Npas3, Npas4, Npc2, Npepl1, Npepps, Npffr1, Nphp3, Cnp, Npy, Nqo1, Nqo2, Nr1h2, Nr4a1, Sf1, Nrk, Nsdhl,
Nt5c2, Nt5dc3, Ntm, Ntrk3, Nubpl, Nudt12, Nudt16, Nudt19, Nudt7, Nup188, Oas3, Ociad2, Odf2, Oga, Ogdh, Ogdhl, Olfm4, Optn, Or52d1, Orai3, Osbpl1a, Ostm1, Otub2, Otud3, Ovol2,
P2rx4, P2ry1, P2ry14, Pabir1, Pacs2, Pafah2, Pard3, Patj, Pax6, Pbxip1, Pcdh15, Pcdh17, Pcdha12, Pcdhac1, Pck2, Pcp4, Pcsk4, Pcsk9, Pdcd6ip, Pde6d, Pdgfa, Pdhb, Pdhx, Pdk1, Pdlim1,
Pdlim4, Pdp2, Pdzrn3, Pdzrn4, Per1, Pet117, Pex5l, Pfkl, Pfkp, Pgam1, Pgcka1, Pgk1, Pgm1, Pgm5, Pgp, Pgrmc2, Phf12, Phf13, Phf23, Phlda1, Phldb3, Phospho1, Phyhip, Pias4, Piezo2,
Pigm, Pigq, Pigv, Pik3cb, Pik3r4, Pikfyve, Pim3, Pimreg, Pip4k2c, Pip4p1, Pitpnm2, Pkm, Pkmyt1, Pkn1, Pkn3, Plac1, Plagl2, Plbd2, Plcd1, Plcg2, Plekhf2, Plekhg2, Plekhg4, Plekhh3, Plekhn1,
Plin2, Plin3, Plk1, Plk3, Plod2, Plpp2, Plxnb2, Pmepa1, Pnpla2, Pnpla6, Pnrc1, Podxl2, Poglut3, Polg, POM121C, Popdc3, Pou6f1, Pparg, Ppargc1b, Ppfia4, Ppfibp2, Ppip5k1, Ppm1b, Ppm1d, Ppm1h,
Ppm1j, Ppm1k, Ppp1r10, Ppp1r15a, Ppp1r15b, Ppp1r35, Ppp1r3b, Ppp1r3d, Pradc1, Prdm1, Prdm4, Prdm9, Prelid1, Prelid2, Prickle2, Prkab1, Prkcd, Prom2, Prox1, Prxl2a, Prxl2c, Psat1, Psd3, Pskh1, Psme4,
Pstpip2, Pten, Pter, Ptgds, Ptgfrn, Ptpn21, Ptpn23, Ptprm, Ptrh1, Pwwp2b, Pwwp3a, Pygl, Pyurf, Qdpr, Qng1, Qpct, Qsox2, Rab11fip1, Rab17, Rab20, Rab21, Rab28, Rab31, Rab34, Rab43,
Rab7, Rad50, Rai14, Ranbp17, Rap1gds1, Rara, Rarb, Rasd1, Rasgef1a, Rassf2, Rassf6, Raver1, Rbl1, Rbm38, Rbms1, Rcan2, Rdh11, Rdh14, Rdm1, Reck, Reep4, Rel, Rell2, Reln, Renbp,
Repin1, Rere, Ret, Retreg1, Retreg2, Rflnb, Rfx6, Rgs11, Rgs3, Rgs7, Rgs7bp, Rhbdl3, Rhob, Rhoq, Rhot2, Rhpn2, Ripk4, Rmnd5b, Rnasek, Rnf126, Rnf141, Zfp36, Rnf152, Rnf182, Rnf185, Rnf186,
Rora, Rorc, Rpp25, Rps2, Rps27a, Rps6ka2, Rps6ka4, Rragc, Rragd, Rras, Rreb1, Rsph4a, Rspo1, Rsrp1, Rtn4, Rtp4, Rufy2, Rufy4, Rundc3a, S100a11, S100a6, Sack1d, Sap30l, Sapcd2, Sars1,
Satb1, Sc5d, Scarb1, Scg2, Scnn1b, Scrn1, Sdhc, Sdhd, Sdr39u1, Sec14l1, Sec24a, Sel1l3, Selp, Sema5a, Sema6a, Sepsecs, Septin3, Septin4, Serf2, Sertad2, Sesn2, Setd1a, Sez6l, Sgcz, Sgpl1,
Sh2b1, Sh2d4b, Sh3bgrl2, Sharpin, Shc1, Shfl, Shld3, Shox2, Shroom2, Shtn1, Siah2, Siglec1, Sirpa, Sirt2, Six4, Skap1, Slc12a2, Slc14a2, Slc16a3, Slc18a1, Slc1a2, Slc1a5, Slc20a1, Slc22a2, Slc22a23,
Slc25a1, Slc25a13, Slc25a19, Slc25a28, Slc25a3, Slc25a39, Slc25a46, Slc26a1, Slc26a2, Slc26a8, Slc2a6, Slc31a1, Slc31a2, Slc35b2, Slc35d3, Slc35h1, Slc36a4, Slc38a7, Slc39a6, Slc44a1, Slc4a1, Slc4a2, Slc4a5, Slc61a1, Slc67a1,
Slc68a1, Slc6a15, Slc6a17, Slc6a19, Slc6a8, Slc6a9, Slc75a1, Slc7a11, Slc7a14, Slc7a3, Slc7a1, Slc9a5, Slco2a1, Slco4a1, Slco5a1, Slf2, Slmap, Smcr8, Smim1, Smim20, Smim30, Smoc1, Smug1, Smyd2, Smyd3, Snap91,
Snapc2, Snapin, Snca, Sncb, Snx12, Snx21, Snx25, Snx3, Snx8, Soat1, Sobp, Sord, Sorl1, Sp8, Spag4, Specc1, Speg, Spg21, Spint2, Spocd1, Sprtn, Sptbn4, Sqor, Sqstm1, Srebf2,
Srf, Srgap2, Srsf5, Srxn1, Ssx2ip, St3gal3, St3gal5, St7, St8sia5, Stard4, Stard5, Stat5a, Stat5b, Stat6, Steap1, Steap3, Stk10, Stk32a, Stmp1, Stx11, Stx17, Stx3, Stx4a, Stxbp2, Styk1,
Suz12, Swap70, Sympk, Syne1, Syp, Sypl1, Sytl4, Tacc1, Tacc2, Tacr1, Tacr3, Tada2b, Taf1d, Taf6l, Tafa5, Tanc1, Tapbp, Tbc1d17, Tbc1d20, Tbc1d24, Tbc1d4, Tbc1d5, Tbc1d8, Tceal5, Tcf24,
Tcf7, Tcirg1, Tcn2, Tecpr1, Tenm2, Tes, Tex15, Tex264, Tfcp2l1, Tfrc, Tgfbr3, Tgif1, Th, Thbd, Timm8a1, Tiparp, Tkt, Tlcd1, Tle3, Tlnrd1, Tlr2, Tlr4, Tm2d1, Tmem102, Tmem108,
Tmem126a, Tmem131, Tmem131l, Tmem134, Tmem135, Tmem144, Tmem192, Tmem221, Tmem231, Tmem250, Tmem256, Tmem268, Tmem44, Tmem86a, Tmem94, Tmod1, Tmtc1, Tnfaip2, Tnfrsf1b, Tnr, Tob2, Tollip, Tom1, Tom1l1, Tom1l2,
Topors, Tor3a, Lcp1, Tpi1, Tpp1, Tppp, Traf6, Trappc10, Trib1, Trib3, Trim66, Trim8, Trio, Trnp1, Trp53i13, Trp53inp2, Trpc1, Trpc6, Trpm4, Trpv2, Tsc22d2, Tsen34, Tshz3, Tspan11, Tspyl1,
Tspyl2, Ttc12, Ttc39b, Tuba1c, Tubg1, Tusc1, Txnrd2, Txnrd3, Tysnd1, Uap1l1, Ubap2, Ube2q1, Ube2t, Ube2u, Ube2v1, Ube2z, Ucn, Ucp2, Ugt3a1, Unc13a, Unc13b, Unc5a, Ung, Unk, Uqcrfs1,
Uqcrq, Usf2, Ush2a, Usp6nl, Utp18, Utrn, Uvrag, Vac14, Vars1, Vdr, Vegfa, Vegfb, Vgf, Vipr2, Vldlr, Vps11, Vps13c, Vps18, Vps26a, Vps26b, Vps29, Vwa1, Wars2, WASHC2C, Wbp11,
Wbp1l, Wbp2, Wdfy1, Wdr35, Wdr45, Wdr49, Wdr62, Wdr7, Wdr81, Whrn, Wls, Wsb2, Xkr9, Xpot, Xylb, Yif1b, Yod1, Yy1, Zbbx, Zbtb42, Zbtb7a, Zcchc14, Zcchc2, Zdhhc12, Zdhhc2,
Zdhhc20, Zfp36l2, Zfp385a, Zfp385c, Zfp414, Zfp503, Zfp518a, Zfp622, Zfp652, Zfp692, Zfp704, Zfp768, Zfp770, Zfp91, Zfyve26, Zhx2, Zmynd8, ZNF358, Znhit2, Znrf3, Zswim5, Zswim8, Zxdc, Zyx
